Organism: Homo sapiens
Source: Harmonizome dataset LINCS L1000 CMAP Signatures of Differentially Expressed Genes for Small Molecules
Set type: small molecule perturbation
Association: gene-small molecule associations by differential expression of gene following small molecule perturbation
Measurement: gene expression by L1000 assay

Increased expression (17):
SPRY1, SOX9, ADM, DUOX2, DENND1B, TRD, TRDV3, JCHAIN, S100A8, BLNK, IGFBP5, SELENBP1, SLC6A8, CPA3, CD200, LYZ, SUPV3L1

Decreased expression (24):
- 1060P11.3
- AMD1 (adenosylmethionine decarboxylase 1)
- CDKN1B (cyclin dependent kinase inhibitor 1B)
- CXCL13 (C-X-C motif chemokine ligand 13)
- DNAJB1 (DnaJ heat shock protein family (Hsp40) member B1)
- EGR3 (early growth response 3)
- HEXIM1 (HEXIM P-TEFb complex subunit 1)
- ITPRID2 (ITPR interacting domain containing 2)
- LGALS3BP (galectin 3 binding protein)
- NEFH (neurofilament heavy chain)
- NPY (neuropeptide Y)
- NR4A2 (nuclear receptor subfamily 4 group A member 2)
- NUP62 (nucleoporin 62)
- ODC1 (ornithine decarboxylase 1)
- PAICS (phosphoribosylaminoimidazole carboxylase and phosphoribosylaminoimidazolesuccinocarboxamide synthase)
- PSMG1 (proteasome assembly chaperone 1)
- RDH11 (retinol dehydrogenase 11)
- RPS4Y1 (ribosomal protein S4 Y-linked 1)
- SFN (stratifin)
- SLC25A36 (solute carrier family 25 member 36)
- STOM (stomatin)
- SYBU (syntabulin)
- TOB1 (transducer of ERBB2, 1)
- TSPAN8 (tetraspanin 8)

Set: BRD-K63399564_-666_MCF7_24.0_h_10.0_um
